Organism: Homo sapiens
Source: Harmonizome dataset NIBR DRUG-seq U2OS MoA Box Gene Expression Profiles
Set type: drug perturbation
Association: gene-drug perturbation associations by differential expression of gene following drug perturbation
Measurement: gene expression by RNA-seq

Increased expression (203):
MT2A CDPF1 TGM2 KRTAP2-3 COTL1 KRT18 HRNR TIMP1 UPP1 EFHD2 MYEOV PSMD2 TIMM13 SMAGP SYTL3 HMGA1 TAGLN RHOF ZNF593 ETV4 RPL35 PRRX2 PDLIM4 PHLDA2 SZRD1
TXNRD2 MAP2K3 SDC4 SPNS1 PHLDA3 CCL3 CLMB ADRM1 MT1E PFN1 PPIF MRPS34 BCL2L1 RBM14-RBM4 SLC25A37 SSR3 RHOC NDUFAF8 CLIC1 KRT17 ARPC4-TTLL3 PSMD8 MRPL23 IPO4 BOP1
GDF15 MAPKAPK3 PLEC TIMM8B DMKN KRT8 NOP16 PES1 SCO2 RRP9 DCTPP1 CDC20 MRPL12 APRT EPHA2 POLR3H ARC NME1 SH2D5 TMSB10 RUVBL2 C19orf33 RPS19BP1 CIAO1 FGF1
ATP6V0B MT1H EIF3G SNU13 TM4SF1 EIF6 NLE1 MRPS26 SH3BGRL3 VGF FOSL1 CSAG3 LSM7 WDR46 RPS15 RAB11FIP3 EBNA1BP2 CCND1 ZYX CCL4 ARHGAP22 GOLT1A PRELID1 PHC2 BAX
MEAK7 RRP12 BUD23 ATAD3B IL11 MT1X CSRP1 OSBP2 RPS21 GPX1 NLRP3 S100A2 SLC25A21 KIFC3 MRPL52 RSL1D1 SERTAD1 AEN NOC2L RFTN1 SCG5 RPLP2 UBTD1 LSM10 CD44
NUDC NFKBIE CLPP FASTKD4 IMP4 NEDD4L PLK3 IL24 PHB2 YDJC EVA1A KRT34 PLAU RANGAP1 MMP3 CCL3L1 MRPL41 ALPL KISS1 BAK1 MYDGF FXYD5 CAPN2 ESM1 BBC3
PPIB EXOSC5 INAFM2 TOMM40 PUS1 DCBLD2 CIB1 FAT3 SAA2 GUK1 HSPA8 QSOX1 FOSB PPAN-P2RY11 GRWD1 DDX56 AURKAIP1 PRMT1 NHP2 IRAK1 NOP56 ITGB5 EIF3B PPY PDCD11
EZR RELB HSPE1-MOB4 TSSC4 ELOB CAMKV C19orf53 TRIM27 NNMT GADD45GIP1 DUSP7 GLRX3 TPD52L2 HSD17B10 LMNA FRMD6 NOP10 DHX37 AUP1 ARHGEF28 EHD4 ESRRA MFSD2B PSMD13 C8orf33
MRPL4 LYPLA2 ATP5ME

Decreased expression (207):
TUBB MAGED1 TPM1 TMSB4X CLPTM1L CXCL14 ERG28 ACKR3 SCD RRM2 STMN1 TOP2A EDN2 PDLIM1 NREP PCLAF CPA4 PDXK MAB21L4 TMSB15B IMPA2 GSTM4 ARL6IP1 HAPLN1 UBE2C
MAP1B GLS2 NFIB ANXA10 TMEM37 FXYD6-FXYD2 BEX3 FOLR2 RHOBTB3 CDKN2C AMPH MELK DHRS2 ARL3 LRRN1 MCM7 CLU CDCA3 LOXL4 SMIM29 FSTL1 PIF1 LMCD1 BMP4 NAP1L1
CNPY4 GABARAP IGSF9 SDC2 ARHGEF40 TPGS2 COL1A1 GINS2 WNT11 PGM1 FANCI MCM3 UCP2 HSD17B4 MUSK DSN1 JUP EEF1A1 PTMA HSPA1A AKIP1 CALM2 HJURP HMGB2 TPT1
P4HA2 TUBB2B FZD2 CTSL SGCB IDH1 DCBLD1 CBX2 RTN3 MAT2B TMEM106C C1orf198 OLFML3 FOXS1 ARHGEF39 TCEAL2 EIF2AK2 SLC38A2 ALDH3B1 PPIC CLDN4 KIF20B KTN1 C1GALT1 KIF15
PLCE1 SLC4A2 TCP11L1 KPNA2 TRIM16 CRYAB CDK4 HSPB1 APLP2 AKR7A2 RERE MDK GSTA4 UBE2I TRIR TNS3 LAMA5 SCX NOTCH3 MN1 TUT4 YBX2 MTA3 TMEM106B SEPTIN3
QPRT CDKN1B EIF4EBP2 CENPM SOX4 GXYLT2 MRPS14 CBX5 MCAM PLAC8 GADD45B MTHFD2 SFR1 PLCXD1 HNRNPDL IDH2 SQLE STARD8 CDK1 TAFA5 JUND MXD3 TYMS RACGAP1 PNRC2
SPARC GNAS MUC3B MESD EHD2 FKBP9 TENM3 HES6 CKAP4 SERF1A FAM114A1 RSRC1 SYT17 APH1B HMGCR CYB5A VMP1 ZBTB5 ADGRG1 SLC12A7 FDFT1 MMP24 SHFL HYLS1 PFN2
MAGED4B EDIL3 GALNT17 SYNGR3 TMEM41B TPD52 PIANP GNPTAB SARAF CKAP5 DHFR SNRPN ZNF704 ATP6AP2 DNAJC14 NIPSNAP1 MCM6 COMMD6 RFX5 CPNE2 ATP8B2 CKAP2L GLIS2 EIF4A2 TIMP3
PRC1 FADS2 SERPINB6 TPR RAB11FIP4 CREB3L4 ZXDB

Gene set: BE-92-TW08_1uM
Dose=1uM, 4-[(1E)-{2-[3-chloro-5-(trifluoromethyl)pyridin-2-yl]-2-methylhydrazin-1-ylidene}methyl]-2-methyl-6-oxo-1,4,5,6-tetrahydropyridine-3-carbonitrile, ABCA1 Expression Inhibitors;Cholesterol Absorption Inhibitors;Niemann-Pick C1-like protein 1 (NPC1L1) Inhibitors;HMGCS2 Expression Enhancers targeting ABCA1, NPC1L1 (Novartis, 9620818)
Link: https://pubchem.ncbi.nlm.nih.gov/compound/9620818
